Set: Ferulic Acid-1500 mg/kg in CMC-Rat-Liver-3d
Species: Rattus norvegicus
Database: Enrichr library DrugMatrix
Set type: genes differentially expressed in rat or human cells and tissues after a compound
Resource: https://ntp.niehs.nih.gov/drugmatrix/

Up-regulated or higher (306):
Abcc2, Acaa1b, Acaa2, Acadl, Acat1, Acly, Acox1, Acox2, Acsl1, Acsm2, Acss2, Acta2, Adh4, Adh7, Adi1, Adtrp, Ahcy, Ak2, Akr1d1, Akr7a3, Aox1, Apoa1, Apoa2, Apoo, Araf,
Arf4, Arl1, Arl8b, Tat, Atf3, Atp5f1c, Atp5mc3, Atp5pb, Babam2, Bet1, Btg2, C18h18orf32, Canx, Cbr4, Ccz1, Cd63, Cd74, Cdc42, Cdc50a, Cebpa, Ces1e, Chac1, Chchd3, Chka, Cks1b,
Cldn3, Clpx, Clu, Cmbl, Commd6, Copa, Copb2, Copg1, Cox7b, Cp, Cpeb4, Cpt1a, Cpt2, Creld2, Crot, Cstb, Cul3, Cycs, Cyp2a2, Cyp3a18, Cyp3a23-3a1, Cyp51, Decr1, Dhtkd1, Dnaja2,
Dnajb9, Dram2, Dstn, Dusp11, Dusp5, Ebpl, Echs1, Eef1b2, Ehhadh, Eif2s1, Eif2s2, Emc3, Enc1, Enpp2, Ephx1, Ephx2, Esd, Fabp1, Fabp7, Fads1, Fads2, Fdft1, Fkbp11, Fndc3a, Ftcd,
Fth1, Gadd45a, Galnt11, Gamt, Gbe1, Gck, Gckr, Gk, Glyatl2, Gmppa, Grpel1, Gsta2, Gstm1, Gsta3, Gstp1, Gstt3, Gtf2h5, Hacl1, Hadh, Hadhb, Hao2, Herpud1, Hibadh, Hmgcr, Hmgcs1, Hoga1,
Hprt1, Hrg, Hspa5, Hspe1, Idi1, Ier2, Ifrd1, Isyna1, Ivns1abp, Jun, Klf6, Klf9, Kmt2b, Lactb2, Ldha, Lman1, LOC302085, Lurap1l, Mal2, Manf, Me1, Mfsd2a, Minpp1, Mpc1, Mrpl16,
Mrpl30, Mrpl41, Mrpl53, Mrps14, Mrps23, Mrps35, Msmo1, Mtarc1, Mterf4, Mvd, Myh9, Napa, Nfe2l2, Nit2, Nlgn2, Nop9, Npm1, Nqo1, Nsdhl, Nubp1, Nudt4, Nupr1, Orm1, P4hb, Pabir1,
Parp16, Pbld1, Pcbp1, Pccb, Pck1, Pdcd6, Pdia3, Pdk1, Pdk4, Per1, Pfdn1, Pfdn5, Pgrmc1, Pigr, Plpp3, Plpp5, Pnpla2, Pnrc1, Pold4, Polg2, Pon1, Ppa1, Ppcs, Prdx1, Psma5,
Psma6, Psmb7, Psph, Ptgr1, Pxmp4, Rab5if, Rad23b, Rbbp7, Rbis, Rbm39, Rcl1, Rdh16, Reep6, Retreg1, Retsat, RGD1561181, RGD1564906, RGD1565157, Rida, Rnf130, Rpl10, Rpl10a, Rpl12, Rpl32, Rps10,
Rps11, Rps15, Rps17, Rps19, Rps20, Rps6, S100a16, Sar1b, Sc5d, Scarb1, Sdf2l1, Sec11c, Sec22b, Secisbp2l, Selenof, Selenop, Sephs2, Serp1, Serpina3c, Serpina3n, Sert1, Slc10a1, Slc22a1, Slc22a18, Slc25a20,
Slc25a25, Slc27a2, Slc2a2, Slc37a4, Slc38a2, Slc40a1, Smim14, Snx5, Spcs3, Srsf11, Srsf5, Ssr1, Ssr2, Ssr3, Stradb, Suclg1, Sult1e1, Tars1, Tbca, Tbce, Tceal8, Tfg, Tfrc, Thnsl2, Tm4sf4,
Tmed2, Tmed9, Tmem126a, Tmem14c, Tmem205, Tmem39a, Tmem97, Tpm4, Trib1, Tsc22d3, Tsku, Txn1, Ube2b, Ube2g2, Ubl3, Ugdh, Ugp2, UGT1A6, Ugt2b15, Uqcrc2, Uso1, Uxt, Vdac2, Vmp1, Wbp2,
Yipf5, Ywhah, Zfp189, Zfp354a, Zfp36

Down-regulated or lower (294):
Itih4 Rpl23 Fkbp1a C1qa Abcb6 Gnmt Ca3 Pnp Cmtr1 Nnt Ang Cfi Osgin1 Hspa8 Prodh2 Sod2 Serpina11 Stat2 Csrp1 Tmem176a Icam1 Rdh11 Itih3 C2 Lypla1
Macroh2a1 Cxcl9 Ndufa3 Vdac3 Auh Tst Dmgdh Hmga2 Ccl6 Cyp1a2 Plbd2 Upb1 Adh1c Alb Hexa Glul G0s2 Cxcl12 Sod1 Cox5a Psmd2 Cideb Atp5f1a Tcp1 Acp2
Psmc2 Sdhb Agxt2 Serping1 Dgat2 Rfc1 Cbs Pitpnb Cisd3 Ndufs7 Cela1 Cyp2e1 Popdc2 Bckdhb Gdi2 Pts Rps8 RGD1565889 Inhbe Pkig Alcam G6pc1 Itm2c Adhfe1 Pklr
Ppif Map2k5 LOC120101643 Cth Carhsp1 Oaf Adora3 Lcat Gchfr Gucy1b2 Shmt2 Cdo1 Agpat2 Luc7l2 Gnb1 Nrbp2 Nudt16 Sdf4 Cyp7a1 Os9 Enpep Atp5mc2 Cyp2f4 Ifngr1 Rbp1
Tm9sf1 Puf60 Dcxr Gusb Slc25a3 Pmpca Ndufb8 Fetub Wbp1l Rpl29 Psme1 Gjb1 Tmpo Rab29 Papss2 Psme2 Prodh1 C3 Uqcrh Urah Snw1 Atp6ap2 Azgp1 Stard10 Inmt
Tpt1 Plcg1 RT1-Da Cyp2c22 C4bpb Ninj1 Bsg Proc Mgst1 Mpnd Prph Khk C13h1orf115 Park7 Macrod1 Vkorc1 Tpcn1 Septin9 Gls2 Tmem50a Mrpl18 Tgm2 Ttn Fasn Cyp2c11
Ccdc126 Ndufa5 Ndufa10l1 HSD3B Pon2 Psmb4 Ap2m1 Dpyd Prelid1 Kank1 Use1 Cdipt C4bpa Lamp2 Ctdsp1 Ttc13 Rps3a C1qb Tagln2 Rarres2 Asgr1 Apoc1 Stac3 C9 Adss2
Prkd3 Notch2 Ddx1 Gc Fbxo9 Apoe Ghdc Fcgrt Ip6k1 Sptbn1 Npc2 Alas2 Rpl39 Hsd17b6 Calm3 Serpind1 Tubb4b Pgam1 C1qc Fmo1 Reln Cd302 Rack1 Grhpr Ubl4a
Etfb Pttg1ip Furin Vtn Pemt Glod5 Ccdc80 Nedd8 Cpn1 Insig2 Sqor Serpina10 Mtarc2 Mdh2 Ankrd46 Ndufb7 Oas1k Urod Alad Sumo3 Mrps5 Mbl1 Nptxr Sult1a1 Apcs
Cyb5a Abcb11 Dnase1l3 Srd5a1 Tsc22d1 Pecr Haao Avpr1a Ssna1 Lrp1 Abhd14b Tacr1 Apoa5 Dhrs1 Snrpel1 Ces1c F10 RGD1309362 Dab2ip Tardbp Maob Amacr Havcr1 Xpo7 Baat
Abcc6 Smpd1 Ostf1 Slc22a7 Cpb2 Lgals8 Asgr2 Amfr Scp2 Mrfap1 Txnip Nrep Mat1a Pgk1 Clp1 Sdc2 Ddc Zfp36l1 Serpina3m Sult2a1 Bri3 Slc34a2 Isca2 Lhpp Rnase4
Churc1 Slco2b1 Akr1c14 CES5 Ndufv2 C1s Akr1a1 Fcna Diaph1 Spp2 Sparc Jtb Lipc Hp Cd14 Dpp4 Aspg Nipsnap1 Tmem150a
